# CPC012 HT29 6H-BRD-K56518176-10.0

Organism: Homo sapiens
Source: Enrichr library LINCS L1000 Chem Pert
Set type: genes differentially expressed after treatment with a drug or compound
Resource: https://clue.io/

Up-regulated or higher (16):
- HUS1 (HUS1 checkpoint clamp component)
- CYP3A43 (cytochrome P450 family 3 subfamily A member 43)
- ECEL1 (endothelin converting enzyme like 1)
- ETF1 (eukaryotic translation termination factor 1)
- NQO2 (N-ribosyldihydronicotinamide:quinone dehydrogenase 2)
- BET1 (Bet1 golgi vesicular membrane trafficking protein)
- CDK10 (cyclin dependent kinase 10)
- OR2J3 (olfactory receptor family 2 subfamily J member 3)
- RBMX (RNA binding motif protein X-linked)
- ATG4A (autophagy related 4A cysteine peptidase)
- NRSN2 (neurensin 2)
- OGT (O-linked N-acetylglucosamine (GlcNAc) transferase)
- NRTN (neurturin)
- KCND3 (potassium voltage-gated channel subfamily D member 3)
- SPAG1 (sperm associated antigen 1)
- CCND2 (cyclin D2)

Down-regulated or lower (16):
ABHD6, ABR, ACTL7A, ALDH7A1, ATXN1, CASP1, CD27, CDK5RAP3, CPNE6, CPOX, CUL4B, DDX19A, LPGAT1, RBPJ, SMC3, TAS2R4
